# CPC006 SW620 6H-6-diazo-5-oxo-l-norleucine-40.0

Organism: Homo sapiens
Source: Enrichr library LINCS L1000 Chem Pert
Set type: genes differentially expressed after treatment with a drug or compound
Resource: https://clue.io/

Up-regulated or higher (36):
- AASS (aminoadipate-semialdehyde synthase)
- AKR1C1 (aldo-keto reductase family 1 member C1)
- ALDH9A1 (aldehyde dehydrogenase 9 family member A1)
- ANXA2P1 (annexin A2 pseudogene 1)
- BBS4 (Bardet-Biedl syndrome 4)
- BNC2 (basonuclin zinc finger protein 2)
- BRCA1 (BRCA1 DNA repair associated)
- CASKIN2 (CASK interacting protein 2)
- CBX4 (chromobox 4)
- CD8B (CD8 subunit beta)
- CRIM1 (cysteine rich transmembrane BMP regulator 1)
- CRNN (cornulin)
- CUL5 (cullin 5)
- CXCR4 (C-X-C motif chemokine receptor 4)
- EHBP1 (EH domain binding protein 1)
- EXOSC4 (exosome component 4)
- GABBR2 (gamma-aminobutyric acid type B receptor subunit 2)
- GATA3 (GATA binding protein 3)
- GNB1L (G protein subunit beta 1 like)
- GNL3L (G protein nucleolar 3 like)
- IPPK (inositol-pentakisphosphate 2-kinase)
- KCNK15 (potassium two pore domain channel subfamily K member 15)
- KLHL20 (kelch like family member 20)
- KLHL27 (kelch like family member 27)
- PGAM1 (phosphoglycerate mutase 1)
- PLA2G2E (phospholipase A2 group IIE)
- PPCDC (phosphopantothenoylcysteine decarboxylase)
- PRKX (protein kinase cAMP-dependent X-linked catalytic subunit)
- TIMELESS (timeless circadian regulator)
- TLE6 (TLE family member 6, subcortical maternal complex member)
- TM9SF3 (transmembrane 9 superfamily member 3)
- TSKU (tsukushi, small leucine rich proteoglycan)
- ULK2 (unc-51 like autophagy activating kinase 2)
- WASHC3 (WASH complex subunit 3)
- XK (X-linked Kx blood group antigen, Kell and VPS13A binding protein)
- ZNF79 (zinc finger protein 79)

Down-regulated or lower (36):
- ABCC8 (ATP binding cassette subfamily C member 8)
- ADCY2 (adenylate cyclase 2)
- AFF1 (ALF transcription elongation factor 1)
- AP1M2 (adaptor related protein complex 1 subunit mu 2)
- APBA1 (amyloid beta precursor protein binding family A member 1)
- APOC4 (apolipoprotein C4)
- ASGR2 (asialoglycoprotein receptor 2)
- ATP6V0E1 (ATPase H+ transporting V0 subunit e1)
- ATP6V1A (ATPase H+ transporting V1 subunit A)
- C1orf35 (chromosome 1 open reading frame 35)
- CASP1 (caspase 1)
- CDKN2D (cyclin dependent kinase inhibitor 2D)
- CIB2 (calcium and integrin binding family member 2)
- CRYM (crystallin mu)
- DECR2 (2,4-dienoyl-CoA reductase 2)
- EDAR (ectodysplasin A receptor)
- ENOX2 (ecto-NOX disulfide-thiol exchanger 2)
- ERG28 (ergosterol biosynthesis 28 homolog)
- FBXO9 (F-box protein 9)
- FEZ2 (fasciculation and elongation protein zeta 2)
- GRM5 (glutamate metabotropic receptor 5)
- GZMK (granzyme K)
- HCG4B (HLA complex group 4B)
- IGFBP6 (insulin like growth factor binding protein 6)
- KLK3 (kallikrein related peptidase 3)
- LDB3 (LIM domain binding 3)
- LMO4 (LIM domain only 4)
- P2RY14 (purinergic receptor P2Y14)
- PPP1R15A (protein phosphatase 1 regulatory subunit 15A)
- PRKACA (protein kinase cAMP-activated catalytic subunit alpha)
- RBCK1 (RANBP2-type and C3HC4-type zinc finger containing 1)
- RERGL (RERG like)
- SGCB (sarcoglycan beta)
- TFDP1 (transcription factor Dp-1)
- TLE1 (TLE family member 1, transcriptional corepressor)
- ZNF821 (zinc finger protein 821)
